Gene set: MCF7_SNS-314 Mesylate_100nM_24h
Species: Homo sapiens
Database: Harmonizome dataset Sci-Plex Drug Perturbation Signatures
Description: SNS-314 Mesylate 100nM perturbation in MCF7 cell line at 24h timepoint (Sci-Plex)
Set type: drug perturbation
Association: gene-drug perturbation associations by differential expression of gene following drug perturbation
Measurement: gene expression by RNA-seq

Increased expression (500):
MDM2 SYTL2 PTPRK PPM1D THSD4 INPP4B CCND1 PABPC1 FLNA GPC6 MAST4 RPS8 ANK3 CDPF1 MSI2 TET2 VMP1 USP32 RPS2 MED13 DTNA BPTF RPS17 RDX SMAD3
POGZ SEPTIN9 KIAA1217 COL4A5 PPFIA1 GAPDH ACTG1 REV3L ARPC2 DSPP SMIM14 AK1 BCL2 PAWR S100A10 KRT19 IGSF1 GSK3B ADGRG6 PBX1 ITGAV ROBO1 CYRIB BRD4 MALRD1
CALCR NF1 RUNX1 SYT1 ANKIB1 HM13 PPP2R5E AGAP1 NEBL YWHAB BAZ1A MAPKAP1 CSNK1A1 POTEF CLTC TLK2 KRT8 USP48 FRMD5 KIF13A TSC22D2 XIAP PIK3CB MYO1E NRP1
ATXN7L1 MYO1B DAAM1 DYNC1H1 EIF4B PTPRG RPSA RPS19 MED13L ABL2 THADA JAK1 NHERF1 CTSD FTH1 CXXC5 NSD1 TOB1 PXDN RAB7A PRKCA ATP9A RPLP1 MYO9A YY1
BCL2L1 RPL6 THBS1 PCSK6 PAPSS2 FUT8 SKIL MARK3 NCAM2 ERBB4 MYOF NBEAL1 PTK2 MBD5 NCOA3 DDX6 EHMT1 DARS1 CDC42BPB LARP4 PPP3CA IMMP2L OSBPL10 RPL31 CRK
CSE1L NDUFAF6 ZFAND3 ATXN1 ARID4B MYH9 JMJD1C GTF2I STK24 USP15 RASGRP1 PFN1 RPL12 ARFGEF2 DLGAP4 PSMA7 NAV1 MIDN CHD7 ATOSA VPS13B ARFGEF3 ABAT EPS15L1 RBMS1
TRPC4AP SETD5 TBC1D5 APBB2 CADM1 GPHN APPBP2 GNGT1 TRIM56 SEMA3C H3-3B DDX56 RTN3 VPS45 DYRK1A RPL7L1 ELP4 MAN2A1 CCDC170 AFF1 IER3 PTPRE RSRC1 PTPN12 AAK1
ENSA COG5 KRT80 SGCG YWHAG NSD3 ZHX2 UGDH CCAR1 NEK1 PLXNB2 ABCA12 EIF5 PLK2 ZFP36L2 MTSS1 SLC35D4 HNRNPUL1 MAP2K5 ANKS1A PLCB1 PCLO SSR1 CPSF2 SCCPDH
PSME4 ZBTB10 MB21D2 DOCK4 MARK2 BTBD2 ARHGEF3 TRIP12 PPP2R3A LOC112694756 SLC7A1 RBM3 TYW1 KANSL1 MBNL1 STK4 SPRED2 MLXIP UBE2H GIGYF2 AGFG1 MZT2A MCL1 TRIM44 SAMD4A
DENND4C TPD52 RSF1 GOLGB1 DNAJC3 RAD23B GLS2 DCP1A LONRF2 MAP4K4 PHLDA3 MGLL COPB1 INF2 EIF2AK1 KIF2A SENP5 SYNCRIP TCF7L2 TGFB2 FGF12 PPP6R3 SNX29 NAA50 LARP4B
RPS12 RPL35A PCNX1 RPS11 MAP3K13 TCFL5 CAMSAP2 PLOD2 ACER2 ANAPC11 BBS9 SLC25A21 KRIT1 MORF4L2 CAPN8 CCDC83 WIPF1 RBBP8 FOXO3 MED12 COPE RAB1A SCAMP2 EEA1 GBE1
TNRC6B COL12A1 GLRX3 SH3RF1 GIPC1 PLXDC2 ALDH7A1 MIDEAS SYNPO2 MAX OAZ1 PRDX2 PCDH9 ACBD3 LRCH3 PDE8A KDM1A TASOR2 ANKRD28 VHL AHCYL2 MGMT SESN2 CHCHD2 MPZ
SMAP1 PFDN5 ATRX BMP7 ASCC3 DDAH1 PSEN1 GART KPNA4 PRKAB2 UBTD2 TPD52L1 ENOX2 ST3GAL1 AP1G1 ANO6 PALLD HECW2 UBXN2A WDR44 DRAM1 MAP4K3 STX6 PDIA6 NCKAP1
EFNA5 EIF2A ADAM17 SLC25A24 MPP2 PRAG1 TRIM27 DDI2 SIPA1L3 NFATC2 RPS15A TMEM144 PPP1R9A NFIB EPB41L5 MARCHF7 PICALM RPS27L WWC1 FBXO28 OSBPL8 VWA8 WDFY3 MAPK6 PSMD6
ABHD12 MTMR3 CEP192 RALGAPA2 N4BP2L2 TRAPPC9 RIC1 STK10 TPI1 MMS19 REPS1 ANKRD50 TLK1 MYO1D PSMA4 UTRN COP1 WWC2 ADISSP GTF3A CALM1 H2AC6 TOM1L2 AGPAT5 ST8SIA6
MCC ZNF43 TRAF3 PCNX2 ADGRA3 RPL35 CCDC137 BLTP1 THRAP3 SPTBN1 ZBTB37 RFX7 DOCK8 NACC2 LRRC58 RPL38 OPHN1 CDK12 UQCRH KRTAP11-1 KIFBP ILF3 ETFA RAB40C HS2ST1
ITGB4 AXIN1 CTNND2 TBX2 ZNF148 STK40 MACROH2A1 CATSPERB PHAX SRP72 KCNMA1 VGLL4 STX16 CNOT1 FBXO22 RAD51C CD47 STK26 FMNL2 CBR4 RAD54L2 SRFBP1 ARID5B B3GALNT2 PARD3
IRS1 RPL4 CDK8 DNM3 SFPQ FERMT2 HMGN1 SS18L1 ERC2 MCM3AP USP42 ATP5IF1 ADIPOR2 BCKDHB DGKD AHI1 LTBP1 PRR14L ALCAM CSTPP1 RPLP2 IST1 ARHGAP12 GRAMD1A SHISA9
RBM47 SBF2 RASSF8 MRPS16 TMSB4X SLIT2 ZFP36L1 RYBP ADNP SLC4A7 FBXW11 EEIG1 SRPK2 PMS2 ATMIN WAC RMDN1 DCUN1D4 CA2 CRACDL GMDS DMTF1 GPRC5A NPAS2 PEAK1
WSB1 RSL24D1 STYX SLC35D1 NIBAN2 GSN ATP5F1E NUBPL PCBP2 PCNP UBL4A CTNNA3 TENM3 EYA2 ZNF33A RPL34 NOP56 NAPG CDKAL1 RNF130 ARMH4 DHX37 ZNF124 LIMK2 LRRC41

Decreased expression (500):
BRIP1, WWOX, GFRA1, SLC39A6, SLC24A3, IGFBP5, TRIM37, LARGE1, ESR1, EMP2, SYNE2, MACROD2, NRIP1, SCD, EVL, C1orf21, ZFHX3, PBX3, ELAPOR1, ATAD2, IFI6, BCAS1, LRBA, PIEZO1, RAD51B,
SULF2, TFF1, PLEC, RERE, CNKSR3, ADCY1, BMPR2, FAF1, IGF1R, RPS6KB1, ADAMTS19, DSCAM, STRBP, LPCAT1, SND1, TMBIM6, SKA2, TBC1D9, SVIL, GATA3, CELSR2, NRCAM, FANCC, NRG3, AGR2,
CAPZB, FANCA, MAP3K1, CLDN3, CALR, NAALADL2, GNAQ, NR2F2, HSPB1, HMCN1, ANLN, CENPP, NAA25, SYTL4, FBP1, RGS3, DCDC2, PIP4K2A, FLNB, JARID2, NUP155, RPRD1A, PPDPF, DLC1, ELP2,
LMBR1, ADAR, TMEM64, STC2, MACF1, ITPR2, NCAPD2, HIP1, LMNB1, CLIC4, TRERF1, ACACA, ZMYND8, UGCG, TMEM150C, SFXN2, DHCR7, HIF1A, CSNK2A2, CHD6, TMCC1, CDK19, LAMP2, STAU1, TBL1XR1,
WDHD1, CST3, PACS1, ZNF638, MKI67, VDAC2, TET3, SPTAN1, MCCC2, ENO1, HLTF, PAFAH1B1, NHSL1, PTPRF, KDELR2, KAZN, ELOF1, ASPM, NBAS, HAT1, MASTL, PUM2, GPATCH8, BAZ2A, TAC4,
BCLAF1, DHTKD1, RPLP0, LAPTM4A, RNF115, DIP2A, ZC3H13, RNF168, GALNT11, TPM4, TRPS1, ERBIN, CENPF, RC3H1, CDC27, ECHDC2, LTAP1, SERPINA3, XBP1, PDIA4, RPS29, ICA1, RFWD3, DIAPH1, PRRC2B,
STIL, FAM222B, CD81, LLGL2, ASCC1, IFI27, DST, HS3ST3A1, TMPO, RNASEK, SLC44A1, PTP4A2, EIF4G1, NSMCE2, RTF2, NUP58, TOPBP1, TAPBP, FOXK2, RPS5, PCYOX1, GOLGA2, YWHAE, RC3H2, DNAJC1,
BAG3, FDPS, APRT, RPL30, AGO2, SPINT1, CSDE1, MAP3K3, MAD1L1, KIDINS220, CMIP, CYBA, PARD6B, RB1CC1, RPL29, PRC1, MAN1A1, MYB, GINM1, PRRT3, TTC28, LDLRAD4, NCKAP5, PRKCSH, HNRNPR,
SPPL2A, TMEM165, KDM6A, SLC25A25, ZBTB4, MROH1, CD151, HLA-E, SPOPL, SSR2, LRRFIP2, TCF25, SPNS1, TPM1, TPX2, FBXO11, POLR2A, GRN, LUC7L, SCUBE2, SERPINH1, TTF2, PCBP3, CDK5RAP2, FAM13B,
BMPR1A, CELSR1, GON4L, SEC23A, GLG1, APOLD1, NCAPG2, NCOR1, PDLIM7, PPM1H, NPLOC4, BCAS3, SIPA1L1, CCDC47, CFDP1, NCOA2, KIAA0319L, NSD2, MTOR, HACD3, LDLR, FZR1, EIF3B, KCMF1, BCL2L11,
POU2F1, WASL, SUN1, APOD, RAB11FIP1, DCPH1, RPS28, VPS51, ARID2, CERS2, ATRAID, ESYT1, TPR, MKLN1, MAPK14, DNA2, SMARCB1, BRCA1, PRKAR1B, PPIB, BIRC6, SDK1, EMCN, FIGN, HS6ST3,
EMC3, TOP2B, CKAP5, PRKCE, TM9SF3, COBL, HSPA9, SECISBP2, APLP2, CNTRL, CBL, LRP1B, PRR11, FBXL20, NUP210L, ICMT, POLK, KPNA6, AOPEP, LRIF1, NUDT5, QPCTL, MTCL2, SLC25A1, PPP1R12B,
MCM3, HUWE1, PDXDC1, SUZ12, AP2S1, DNASE1, TOM1L1, NECAB1, HDGF, SEC31A, KSR2, TICRR, CLDN4, JUP, PRPF6, SLC2A10, AFDN, NFATC2IP, COG7, SCAPER, PER2, STXBP4, RGS6, AKAP1, SKA3,
VSIG10, ARHGAP44, MGME1, MMS22L, CLOCK, MYH10, ARFGEF1, NUCB1, TRIR, XPO1, KLHL20, GOLPH3L, MPDU1, MRTFB, MYBL1, ARHGAP24, TUBB, BCAR3, ATXN7, TTC3, IARS2, PAN3, RLF, SYNGAP1, NOS1AP,
ZSWIM5, PRKCI, FKBP4, PMEPA1, PERP, RPL18, SEC16A, THOC7, ATF7IP2, CLDN7, UBE2G1, ZDHHC12, FBXL17, COX8A, ATP6V1E1, SF3B1, GPD2, RPL37A, TRA2B, ULK4, VPS29, SGPP1, TM2D1, SMG6, SETX,
PPM1E, DEGS2, RPRD2, JTB, PTPN4, HECTD1, PNPLA8, BICRAL, ATE1, METTL16, NRBP1, GARNL3, STMN1, VTI1A, TRIM24, CAPZA2, NUP188, CAPZA1, TNRC18, CREBBP, GFPT1, SERPINA2, TCF20, CDH15, SPATA13,
TAF2, KIF11, SCAMP3, TMEM63A, CPA6, SORT1, EPB41L2, TBC1D31, ACBD6, COMMD10, MCCC1, TRAPPC10, TRIQK, ERCC3, RAI1, TNRC6A, PRIM2, IFT122, SLC44A2, APP, DOCK7, AKAP11, ILF2, PPA2, MTBP,
DNAJC10, RDH11, TAF15, SACK1B, ATP1A4, TUBA1C, ECT2, PDCD4, XPO6, NR6A1, TTC13, ELK4, LPP, GLI3, SQLE, SMG5, RPS14, TNK2, PLCG1, CBX3, TANC2, SMPD4, PBX4, LCMT1, WDR20,
ADRM1, PANK2, ENAH, MYBL2, SYT12, SRSF4, CKAP4, ATIC, MLLT3, NSRP1, TM7SF2, ELAPOR2, KANSL2, S100A6, AARS1, TOP2A, DCAKD, GORASP2, RPL23A, DYNC2I2, TMUB1, AMBRA1, SLK, ALMS1, USP49,
UBA2, P4HB, BLTP3B, PIP5K1A, ENTREP1, NME3, RAB11FIP3, BCL7A, EPB41, MPHOSPH10, DESI2, ERO1A, AKAP13, SHARPIN, STARD13, SON, EDC3, TATDN1, DEPDC1B, COPS9, SAMD1, ARL3, DHRS4L2, UBN1, TRA2A
